BB-75-JK26_0.01uM
Homo sapiens, Harmonizome dataset NIBR DRUG-seq U2OS MoA Box Gene Expression Profiles

Dose=0.01uM, 2-Amino-4-{[2-(3,5-dimethyl-1h-pyrazol-1-yl)-2-oxoethyl]thio}-6-(methylthio)pyrimidine-5-carbonitrile targeting RPS6KB1, RPS6KB2, RPS6KB3 (Novartis, 11232915)

Link: https://pubchem.ncbi.nlm.nih.gov/compound/11232915
Set type: drug perturbation
Association: gene-drug perturbation associations by differential expression of gene following drug perturbation
Measurement: gene expression by RNA-seq

Increased expression (4):
TIMM8B, RPL28, KIAA1210, MYL6

Decreased expression (2):
YRDC, APOBEC3C
